# CPC018 MCF7 24H-triciribine-10.0

Organism: Homo sapiens
Source: Enrichr library LINCS L1000 Chem Pert
Set type: genes differentially expressed after treatment with a drug or compound
Resource: https://clue.io/

Up-regulated or higher (93):
- CCR9 (C-C motif chemokine receptor 9)
- CTNNAL1 (catenin alpha like 1)
- COL4A3 (collagen type IV alpha 3 chain)
- STK10 (serine/threonine kinase 10)
- CDC42EP4 (CDC42 effector protein 4)
- JAG2 (jagged canonical Notch ligand 2)
- PRR5 (proline rich 5)
- BHLHE40 (basic helix-loop-helix family member e40)
- CYLD (CYLD lysine 63 deubiquitinase)
- DGCR6L (DiGeorge syndrome critical region gene 6 like)
- DUSP22 (dual specificity phosphatase 22)
- RAD50 (RAD50 double strand break repair protein)
- AMACR (alpha-methylacyl-CoA racemase)
- RELB (RELB proto-oncogene, NF-kB subunit)
- HLTF (helicase like transcription factor)
- EHMT1 (euchromatic histone lysine methyltransferase 1)
- CFAP68 (cilia and flagella associated protein 68)
- AOX1 (aldehyde oxidase 1)
- CCL5 (C-C motif chemokine ligand 5)
- PPIL2 (peptidylprolyl isomerase like 2)
- EI24 (EI24 autophagy associated transmembrane protein)
- ATP2B1 (ATPase plasma membrane Ca2+ transporting 1)
- CACNB2 (calcium voltage-gated channel auxiliary subunit beta 2)
- CEP104 (centrosomal protein 104)
- SPAG7 (sperm associated antigen 7)
- ATRAID (all-trans retinoic acid induced differentiation factor)
- CLTB (clathrin light chain B)
- ITGB2 (integrin subunit beta 2)
- CACYBP (calcyclin binding protein)
- ARHGAP25 (Rho GTPase activating protein 25)
- TAF1A (TATA-box binding protein associated factor, RNA polymerase I subunit A)
- HLA-DRA (major histocompatibility complex, class II, DR alpha)
- HUS1 (HUS1 checkpoint clamp component)
- NAXD (NAD(P)HX dehydratase)
- ERAP1 (endoplasmic reticulum aminopeptidase 1)
- GAPDH (glyceraldehyde-3-phosphate dehydrogenase)
- APEH (acylaminoacyl-peptide hydrolase)
- EBP (EBP cholestenol delta-isomerase)
- ABCC5 (ATP binding cassette subfamily C member 5)
- CDC14B (cell division cycle 14B)
- BLOC1S1 (biogenesis of lysosomal organelles complex 1 subunit 1)
- DENR (density regulated re-initiation and release factor)
- GATA1 (GATA binding protein 1)
- WSB1 (WD repeat and SOCS box containing 1)
- MISP (mitotic spindle positioning)
- FOXC2 (forkhead box C2)
- BNC2 (basonuclin zinc finger protein 2)
- ARHGEF17 (Rho guanine nucleotide exchange factor 17)
- PNP (purine nucleoside phosphorylase)
- APOE (apolipoprotein E)
- PTPRO (protein tyrosine phosphatase receptor type O)
- PROS1 (protein S)
- EBLN2 (endogenous Bornavirus like nucleoprotein 2)
- PMM2 (phosphomannomutase 2)
- ACTG1 (actin gamma 1)
- NPEPL1 (aminopeptidase like 1)
- DHX38 (DEAH-box helicase 38)
- DPT (dermatopontin)
- ARID5B (AT-rich interaction domain 5B)
- ACTB (actin beta)
- KANSL1L (KAT8 regulatory NSL complex subunit 1 like)
- ARHGEF3 (Rho guanine nucleotide exchange factor 3)
- HNRNPH2 (heterogeneous nuclear ribonucleoprotein H2)
- GYS1 (glycogen synthase 1)
- CHRNG (cholinergic receptor nicotinic gamma subunit)
- HESX1 (HESX homeobox 1)
- GOLGA1 (golgin A1)
- BLNK (B cell linker)
- TRAPPC3 (trafficking protein particle complex subunit 3)
- HSPH1 (heat shock protein family H (Hsp110) member 1)
- JPT2 (Jupiter microtubule associated homolog 2)
- APOC1 (apolipoprotein C1)
- UGGT1 (UDP-glucose glycoprotein glucosyltransferase 1)
- REEP5 (receptor accessory protein 5)
- GBE1 (1,4-alpha-glucan branching enzyme 1)
- H2BC8 (H2B clustered histone 8)
- BATF (basic leucine zipper ATF-like transcription factor)
- BET1 (Bet1 golgi vesicular membrane trafficking protein)
- TMEM230 (transmembrane protein 230)
- IL22RA1 (interleukin 22 receptor subunit alpha 1)
- GZMH (granzyme H)
- AQP7 (aquaporin 7)
- ALG12 (ALG12 alpha-1,6-mannosyltransferase)
- SYNGR3 (synaptogyrin 3)
- COMMD8 (COMM domain containing 8)
- REEP4 (receptor accessory protein 4)
- PWP1 (PWP1 homolog, endonuclein)
- GPR65 (G protein-coupled receptor 65)
- CACNG5 (calcium voltage-gated channel auxiliary subunit gamma 5)
- BCAT2 (branched chain amino acid transaminase 2)
- AKR1C1 (aldo-keto reductase family 1 member C1)
- FUBP1 (far upstream element binding protein 1)
- SH3BP5 (SH3 domain binding protein 5)

Down-regulated or lower (61):
AAGAB, AAK1, ACTB, AMD1, ANXA3, ASB1, ASNS, ATP5MJ, ATP6V1D, ATP8B4, BACH1, BCL6, CACNG2, CD47, CDHR5, CDK10, CDKL5, CES3, CLCNKB, COL4A6, COL5A1, CPS1, DBN1, DLX4, DUSP3,
ECEL1, EED, FAM234B, FERMT2, FGF18, FGFR2, FOLH1, FRAT2, FTSJ1, FUBP1, GABRG2, GFI1B, GK, GPATCH3, GPLD1, GPX7, GRK3, GUCY1A2, H2AC8, ITGB5, JMJD6, LPGAT1, LSR, MYL9, NENF,
PRUNE1, PSME2, RPN1, RSRP1, SNCA, STAT5B, TIMM17B, WASF3, WASHC3, ZC2HC1C, ZNF862
